Experiment: DDIT3 KNOCKOUT TREATED WITH 2 UGML TUNICAMYCIN FOR 4 HOURS MOUSE GSE2082 CREEDSID GENE 1387 UP
Species: Mus musculus (genes given as human orthologs)
Database: ChEA3 benchmark signatures
Content: genes that go up after a single transcription factor is knocked out, knocked down or overexpressed (GEO study)

Genes (272):
ABCG2, ACAA2, ACOT7, ACTG1, ACTG2, ACTN1, ADPRH, AK1, AKAP12, AKR1A1, AKT1S1, ANXA5, ANXA8, ARF4, ARF5, ARHGDIA, ARPC4, ASNS, ATF4, ATP5F1A, ATP6V0B, ATP6V0C, ATP6V0D1, ATP6V0E1, ATP6V1D,
ATP6V1G1, B2M, BASP1, BCAP31, BHLHE40, BMP1, BRI3, C1QTNF3, CAPNS1, CAVIN1, CCN1, CCN2, CCND3, CD200, CD63, CD81, CDKN1A, CDKN2B, CFL1, CKB, CLIC1, CLPTM1, CNN1, CNN2, CNN3,
COL15A1, COL3A1, COL4A1, COL4A2, COL5A1, COL8A1, COPA, COPB2, CORO1C, COX5B, CRIPT, CRLF1, CSNK1G2, CSRP1, CSRP2, CSTB, CTSC, CTSD, CX3CL1, CYB5R3, CYBA, DAP, DDB1, DNAAF10, DYNLL1,
EEF2, EGLN2, EGR2, EIF3K, ELOB, EMP1, ENG, ERRFI1, ESD, ESYT1, EXTL3, F2R, F3, FADS1, FBN1, FDPS, FKBP10, FLNB, FSCN1, FSTL1, FYRD1, GAA, GABARAP, GADD45G, GARS1,
GCSH, GDI2, GLO1, GMPPB, GNAS, GNG5, GPX3, GRINA, GSTO1, GSTP1, H1-2, H19, HAS2, HBEGF, HCFC1R1, HMGA2, HMGCS1, HSPA8, IER2, IFI30, IFITM3, IFRD1, IGF2, ILK, INPP5A,
ITGA5, ITGB5, ITM2C, JUNB, JUND, JUP, KDELR3, KLF10, KLF6, KRTCAP2, LAMP1, LASP1, LDLR, LOX, LRP10, LRRC59, LTBP1, LTBP2, MAGED1, MAP6, MARCKSL1, MBNL1, MCRIP1, MDM2, MFGE8,
MGLL, MGP, MMP14, MPRIP, MSMO1, MT1A, MTCH1, MTCH2, MTPN, MYADM, NAPA, NAXE, NDUFA11, NDUFA9, NDUFS5, NDUFV1, NOCT, NR4A1, NREP, P3H4, PCK2, PCOLCE, PDIA5, PGM2, PHLDA3,
PKD2, PLIN2, PLK2, PLP2, POSTN, PPP2R1A, PPP4C, PRAF2, PRSS23, PSMB3, PSMD6, PSMD8, PTGS2, PTMS, PTOV1, RAB11B, RABAC1, RAC1, RASL11B, RBP1, RFLNB, RHOB, RNF10, RNF149, RNF181,
RNF19B, RPL3, RPS15A, RPS19, RPS24, RPS5, RPS6, RRAS, S100A11, SCAMP3, SEPTIN2, SERPINB2, SERPINF1, SERPINH1, SHISA5, SLC20A1, SLC35B2, SLC7A3, SLC7A5, SNAI1, SND1, SNX3, SPARC, SPHK1, SPP1,
SRI, STRAP, SURF4, TAF10, TAGLN, TAGLN2, TCN2, TFPI2, TGFB1, TGFB1I1, TGFB3, THBS1, TIMP1, TKT, TM9SF2, TMED10, TMEM119, TMEM14C, TMSB4X, TNC, TOM1, TPM1, TPM4, TPP1, TPT1,
TRADD, TSC22D1, TSPO, TUBA1A, TUBA1B, TUBB2A, TUBB3, TXNDC5, UBE2M, UCHL1, VEGFA, VPS28, WDR1, WSB2, XBP1, YIPF3, YIPF4, YWHAZ, ZFPM1, ZNHIT1, ZNRD2, ZWINT
